Set: LJP005 MCF10A 3H-PD-184352-0.12
Species: Homo sapiens
Database: Enrichr library LINCS L1000 Chem Pert
Set type: genes differentially expressed after treatment with a drug or compound
Resource: https://clue.io/

Up-regulated or higher (21):
TMT1A, TSC22D3, AKR1B10, RPS4Y1, TLE1, EIF1AY, C3, MAOA, PDGFC, TIMM22, EFEMP1, NPR3, RPS27L, RGS2, DLK1, BST2, IQGAP2, NPRL2, RGS1, DDX3Y, SPP1

Down-regulated or lower (63):
RPL39L FOSL1 SLC5A3 AGR2 GDF15 MLPH EGR1 SFRP1 LDLR CDC50B STEAP1 MMD EMP1 SOX9 ACTN1 FABP4 SLCO4A1 TBX2 TGFBR2 DKK3 GEM DUSP4 HBB PRKCH SPRY2
F13A1 PHLDA1 CDC25B KYNU ID4 TSC22D1 IER3 EDNRA DKK1 MAFF NT5E EPCAM CRYBG1 SPRY4 CEACAM6 LEF1 TRIB2 SYT1 CST1 HMGA2 MYC ADH1B PLAT DUSP6 PRNP
AZGP1 TMC5 ST3GAL5 EPHA2 EGR2 TSPAN8 ZFP36L1 SNAP25 PHLDA2 STX1A EGR3 PCSK1 CEP15
